Set: BRD-A19037878_trichostatin A_RKO_6.0_h_10.0_um
Species: Homo sapiens
Database: Harmonizome dataset LINCS L1000 CMAP Signatures of Differentially Expressed Genes for Small Molecules
Set type: small molecule perturbation
Association: gene-small molecule associations by differential expression of gene following small molecule perturbation
Measurement: gene expression by L1000 assay

Increased expression (126):
- 1060P11.3
- ABAT (4-aminobutyrate aminotransferase)
- ABCA8 (ATP binding cassette subfamily A member 8)
- ACOT7 (acyl-CoA thioesterase 7)
- ACTG2 (actin gamma 2, smooth muscle)
- ADD3 (adducin 3)
- AKAP12 (A-kinase anchoring protein 12)
- ALB (albumin)
- ALDH2 (aldehyde dehydrogenase 2 family member)
- ALDOC (aldolase, fructose-bisphosphate C)
- ARHGAP29 (Rho GTPase activating protein 29)
- ATP1B1 (ATPase Na+/K+ transporting subunit beta 1)
- ATP6V1D (ATPase H+ transporting V1 subunit D)
- BLNK (B cell linker)
- BTG2 (BTG anti-proliferation factor 2)
- C1QB (complement C1q B chain)
- C3 (complement C3)
- CAMK2N1 (calcium/calmodulin dependent protein kinase II inhibitor 1)
- CAP1 (cyclase associated actin cytoskeleton regulatory protein 1)
- CAV1 (caveolin 1)
- CAV2 (caveolin 2)
- CCL4 (C-C motif chemokine ligand 4)
- CCND3 (cyclin D3)
- CD22 (CD22 molecule)
- CD24 (CD24 molecule)
- CDC20 (cell division cycle 20)
- CEP15 (centrosomal protein 15)
- CHI3L1 (chitinase 3 like 1)
- CITED2 (Cbp/p300 interacting transactivator with ED-rich tail 2)
- CLDN10 (claudin 10)
- CORO1A (coronin 1A)
- COTL1 (coactosin like F-actin binding protein 1)
- CPE (carboxypeptidase E)
- CSRP1 (cysteine and glycine rich protein 1)
- CXCL12 (C-X-C motif chemokine ligand 12)
- CYB5R1 (cytochrome b5 reductase 1)
- CYFIP2 (cytoplasmic FMR1 interacting protein 2)
- DCXR (dicarbonyl and L-xylulose reductase)
- DEFA4 (defensin alpha 4)
- DEFB1 (defensin beta 1)
- DHRS2 (dehydrogenase/reductase 2)
- DLK1 (delta like non-canonical Notch ligand 1)
- DNAJB1 (DnaJ heat shock protein family (Hsp40) member B1)
- DNAJC6 (DnaJ heat shock protein family (Hsp40) member C6)
- EAF2 (ELL associated factor 2)
- EFNB2 (ephrin B2)
- EPHB2 (EPH receptor B2)
- EPHX1 (epoxide hydrolase 1)
- EZR (ezrin)
- FADS3 (fatty acid desaturase 3)
- FOSB (FosB proto-oncogene, AP-1 transcription factor subunit)
- G6PD (glucose-6-phosphate dehydrogenase)
- GADD45B (growth arrest and DNA damage inducible beta)
- GNA11 (G protein subunit alpha 11)
- GNAI2 (G protein subunit alpha i2)
- GNG7 (G protein subunit gamma 7)
- GPX3 (glutathione peroxidase 3)
- GUK1 (guanylate kinase 1)
- HBB (hemoglobin subunit beta)
- HMGCS1 (3-hydroxy-3-methylglutaryl-CoA synthase 1)
- HMOX1 (heme oxygenase 1)
- HSP90B1 (heat shock protein 90 beta family member 1)
- HSPA6 (heat shock protein family A (Hsp70) member 6)
- IDI1 (isopentenyl-diphosphate delta isomerase 1)
- IFT57 (intraflagellar transport 57)
- IGFBP5 (insulin like growth factor binding protein 5)
- IGL (immunoglobulin lambda locus)
- IGLL3P (immunoglobulin lambda like polypeptide 3, pseudogene)
- IL6ST (interleukin 6 cytokine family signal transducer)
- ITM2C (integral membrane protein 2C)
- JCHAIN (joining chain of multimeric IgA and IgM)
- KRT7 (keratin 7)
- L1CAM (L1 cell adhesion molecule)
- MAN1A1 (mannosidase alpha class 1A member 1)
- MAPT (microtubule associated protein tau)
- MGLL (monoglyceride lipase)
- MICB (MHC class I polypeptide-related sequence B)
- MSMO1 (methylsterol monooxygenase 1)
- MT1E (metallothionein 1E)
- MT1F (metallothionein 1F)
- MT1G (metallothionein 1G)
- MT1H (metallothionein 1H)
- MT1HL1 (metallothionein 1H like 1)
- MT1X (metallothionein 1X)
- MVP (major vault protein)
- NOSIP (nitric oxide synthase interacting protein)
- NPTX2 (neuronal pentraxin 2)
- OLFM4 (olfactomedin 4)
- OSTM1 (osteoclastogenesis associated transmembrane protein 1)
- PCK1 (phosphoenolpyruvate carboxykinase 1)
- PCP4 (Purkinje cell protein 4)
- PEG10 (paternally expressed 10)
- PLA2G15 (phospholipase A2 group XV)
- PLAU (plasminogen activator, urokinase)
- PLIN2 (perilipin 2)
- POLB (DNA polymerase beta)
- PRKACB (protein kinase cAMP-activated catalytic subunit beta)
- PRKAR2B (protein kinase cAMP-dependent type II regulatory subunit beta)
- PTPN1 (protein tyrosine phosphatase non-receptor type 1)
- PXMP2 (peroxisomal membrane protein 2)
- QPCT (glutaminyl-peptide cyclotransferase)
- RAD9A (RAD9 checkpoint clamp component A)
- RAP1GAP (RAP1 GTPase activating protein)
- RARRES2 (retinoic acid receptor responder 2)
- RBP1 (retinol binding protein 1)
- RGS2 (regulator of G protein signaling 2)
- RNF167 (ring finger protein 167)
- SDC3 (syndecan 3)
- SEL1L3 (SEL1L family member 3)
- SELENOP (selenoprotein P)
- SGCE (sarcoglycan epsilon)
- SGK1 (serum/glucocorticoid regulated kinase 1)
- SLC2A6 (solute carrier family 2 member 6)
- SLC38A1 (solute carrier family 38 member 1)
- SLC46A3 (solute carrier family 46 member 3)
- SRGN (serglycin)
- SST (somatostatin)
- ST6GALNAC5 (ST6 N-acetylgalactosaminide alpha-2,6-sialyltransferase 5)
- STK17A (serine/threonine kinase 17a)
- STX1A (syntaxin 1A)
- TM7SF2 (transmembrane 7 superfamily member 2)
- TNS1 (tensin 1)
- TUBA4A (tubulin alpha 4a)
- WDR47 (WD repeat domain 47)
- XIST (X inactive specific transcript)
- ZNF586 (zinc finger protein 586)

Decreased expression (87):
- ACTC1 (actin alpha cardiac muscle 1)
- ANXA5 (annexin A5)
- APBB2 (amyloid beta precursor protein binding family B member 2)
- APOLD1 (apolipoprotein L domain containing 1)
- ATF3 (activating transcription factor 3)
- ATF5 (activating transcription factor 5)
- BTG3 (BTG anti-proliferation factor 3)
- CAPN2 (calpain 2)
- CBLB (Cbl proto-oncogene B)
- CCNB2 (cyclin B2)
- CD93 (CD93 molecule)
- CDH11 (cadherin 11)
- CDK2AP1 (cyclin dependent kinase 2 associated protein 1)
- COL1A2 (collagen type I alpha 2 chain)
- COL3A1 (collagen type III alpha 1 chain)
- COL5A2 (collagen type V alpha 2 chain)
- CST3 (cystatin C)
- CSTA (cystatin A)
- CYFIP1 (cytoplasmic FMR1 interacting protein 1)
- DDX21 (DExD-box helicase 21)
- DDX3Y (DEAD-box helicase 3 Y-linked)
- DICER1 (dicer 1, ribonuclease III)
- EIF1AY (eukaryotic translation initiation factor 1A Y-linked)
- EIF5A (eukaryotic translation initiation factor 5A)
- EMP1 (epithelial membrane protein 1)
- ERBB2 (erb-b2 receptor tyrosine kinase 2)
- FEZ2 (fasciculation and elongation protein zeta 2)
- FHL2 (four and a half LIM domains 2)
- GBE1 (1,4-alpha-glucan branching enzyme 1)
- GLUL (glutamate-ammonia ligase)
- GSAP (gamma-secretase activating protein)
- GSTO1 (glutathione S-transferase omega 1)
- HPGD (15-hydroxyprostaglandin dehydrogenase)
- IFITM2 (interferon induced transmembrane protein 2)
- IGFBP6 (insulin like growth factor binding protein 6)
- KANK1 (KN motif and ankyrin repeat domains 1)
- KDM5D (lysine demethylase 5D)
- KEAP1 (kelch like ECH associated protein 1)
- KLF4 (KLF transcription factor 4)
- KRIT1 (KRIT1 ankyrin repeat containing)
- KRT14 (keratin 14)
- KRT5 (keratin 5)
- LGR5 (leucine rich repeat containing G protein-coupled receptor 5)
- LOX (lysyl oxidase)
- MAFF (MAF bZIP transcription factor F)
- MET (MET proto-oncogene, receptor tyrosine kinase)
- MGST2 (microsomal glutathione S-transferase 2)
- MICALL1 (MICAL like 1)
- MMP9 (matrix metallopeptidase 9)
- MX2 (MX dynamin like GTPase 2)
- MYBPC1 (myosin binding protein C1)
- NSMAF (neutral sphingomyelinase activation associated factor)
- NUDT11 (nudix hydrolase 11)
- OAS1 (2'-5'-oligoadenylate synthetase 1)
- PCLAF (PCNA clamp associated factor)
- PI3 (peptidase inhibitor 3)
- PLSCR3 (phospholipid scramblase 3)
- PODXL (podocalyxin like)
- PPP2R5A (protein phosphatase 2 regulatory subunit B'alpha)
- PYROXD1 (pyridine nucleotide-disulphide oxidoreductase domain 1)
- RRS1 (regulator of ribosome synthesis 1)
- S100A7 (S100 calcium binding protein A7)
- SDC2 (syndecan 2)
- SERPINB2 (serpin family B member 2)
- SETBP1 (SET binding protein 1)
- SLC7A1 (solute carrier family 7 member 1)
- SLC7A11 (solute carrier family 7 member 11)
- SPINK1 (serine peptidase inhibitor Kazal type 1)
- SPRR1A (small proline rich protein 1A)
- SPRY2 (sprouty RTK signaling antagonist 2)
- SRC (SRC proto-oncogene, non-receptor tyrosine kinase)
- STAT6 (signal transducer and activator of transcription 6)
- SUV39H1 (SUV39H1 histone lysine methyltransferase)
- TIMM17B (translocase of inner mitochondrial membrane 17B)
- TLCD3A (TLC domain containing 3A)
- TLK2 (tousled like kinase 2)
- TNFAIP6 (TNF alpha induced protein 6)
- TNNC1 (troponin C1, slow skeletal and cardiac type)
- TRIM14 (tripartite motif containing 14)
- TSPAN8 (tetraspanin 8)
- TYMS (thymidylate synthetase)
- USP22 (ubiquitin specific peptidase 22)
- VEGFA (vascular endothelial growth factor A)
- WDR45 (WD repeat domain 45)
- XAF1 (XIAP associated factor 1)
- YBX3 (Y-box binding protein 3)
- YWHAE (tyrosine 3-monooxygenase/tryptophan 5-monooxygenase activation protein epsilon)
